# CRCGN014_HEPG2_24H:F23

Organism: Homo sapiens
Source: Harmonizome dataset Carcinogenome Chemical Perturbation Carcinogenicity Signatures
Set type: small molecule perturbation
Association: gene-small molecule perturbation associations by differential expression of gene following small molecule perturbation
Measurement: gene expression by L1000 assay

monochloroacetic acid 38.8 um perturbation at 24 h in HEPG2 (Carcinogenome)

Increased expression (55):
KLHL21 P4HTM PPP1R13B UBQLN2 VGLL4 CAPN1 MOK MAMLD1 PLCB3 INPP4B HLA-DMA ABCC5 EPHA3 ADGRE5 HOXA10 MEF2C DENND2D AMDHD2 KDM5A NMU SLC35A3 SATB1 AHR CXCL2 ABHD6
HEBP1 PRKCH PRR15L EPHA4 JADE2 LOC122526780 ARID4A DGKI CCN3 ENTREP1 COL6A3 NUP133 MLLT11 PPARG TSHR IKBKE CLPX FZD7 ARMCX5 DMTF1 OSBPL7 SLC26A4 RBM12B PLGLB2 MAP7
BPHL PCDHB11 PCDHGA10 ZNF589 CHN1

Decreased expression (42):
- IARS2 (isoleucyl-tRNA synthetase 2, mitochondrial)
- MAPK13 (mitogen-activated protein kinase 13)
- ZNF586 (zinc finger protein 586)
- FGFR4 (fibroblast growth factor receptor 4)
- PCCB (propionyl-CoA carboxylase subunit beta)
- ZDHHC6 (zDHHC palmitoyltransferase 6)
- HERPUD1 (homocysteine inducible ER protein with ubiquitin like domain 1)
- HACD3 (3-hydroxyacyl-CoA dehydratase 3)
- DSG2 (desmoglein 2)
- CDC20 (cell division cycle 20)
- CNDP2 (carnosine dipeptidase 2)
- CCDC86 (coiled-coil domain containing 86)
- ABL1 (ABL proto-oncogene 1, non-receptor tyrosine kinase)
- NT5DC2 (5'-nucleotidase domain containing 2)
- TM9SF3 (transmembrane 9 superfamily member 3)
- GADD45A (growth arrest and DNA damage inducible alpha)
- JMJD6 (jumonji domain containing 6, arginine demethylase and lysine hydroxylase)
- NGRN (neugrin, neurite outgrowth associated)
- FIS1 (fission, mitochondrial 1)
- DERA (deoxyribose-phosphate aldolase)
- CHMP4B (charged multivesicular body protein 4B)
- NRIP1 (nuclear receptor interacting protein 1)
- FASTKD5 (FASTK mitochondrial RNA regulator 5)
- YME1L1 (YME1 like 1 ATPase)
- LYPLA1 (lysophospholipase 1)
- PEG10 (paternally expressed 10)
- RPS4Y1 (ribosomal protein S4 Y-linked 1)
- SLC2A6 (solute carrier family 2 member 6)
- RFC2 (replication factor C subunit 2)
- HEATR1 (HEAT repeat containing 1)
- CCNB2 (cyclin B2)
- SLC35F2 (solute carrier family 35 member F2)
- PDHX (pyruvate dehydrogenase complex component X)
- GNAS (GNAS complex locus)
- STX4 (syntaxin 4)
- SLC7A5 (solute carrier family 7 member 5)
- SMAD7 (SMAD family member 7)
- TARBP1 (tRNA guanosine 2 -O-methyltransferase TARBP1)
- EGF (epidermal growth factor)
- NAT10 (N-acetyltransferase 10)
- PCSK7 (proprotein convertase subtilisin/kexin type 7)
- GRPEL1 (GrpE like 1, mitochondrial)
